# CPC006 MCF7 6H-emetine dihydrochloride hydrate (74)-0.63

Organism: Homo sapiens
Source: Enrichr library LINCS L1000 Chem Pert
Set type: genes differentially expressed after treatment with a drug or compound
Resource: https://clue.io/

Up-regulated or higher (259):
CYTH1, APBB1, LIPA, APOO, TSKU, EPOR, F11R, BCLAF1, HCG4B, EIF1AX, HOXA1, PPIL2, PSRC1, CCDC106, CHD1L, HFE, ANKRD17, C1orf54, ATP2B1, CALM1, DLEC1, ALDOC, CFH, CTRL, AMDHD2,
IL4R, BAIAP2, NALF1, TMCO1, NFKBIA, PGGT1B, FGF5, HNF4G, SPEN, CAMK1D, CCL5, CYP3A7, ABCF2, ASB1, EHHADH, AGO2, CXCR3, RAP1GAP, CNPY2, ABCF1, ASMTL, RBM6, ACTN1, HLA-C, FAM153A,
FAIM, CCR9, HOMER2, RNF167, AKR1B1, CKB, BTK, ATXN10, SYK, EGFR, BAHCC1, EGF, SH3BP5, CHD8, CTNNAL1, CD44, APOB, AIP, CEACAM1, EIF5B, EIF2S2, CENPS, GABRB3, EDEM3, BACE1,
BAG4, PRKAR1B, GMCL1, CA6, PPP3CC, GARRE1, HNRNPDL, ATRX, PIGH, ATP11A, CARMIL1, CHMP1B, EN1, ESR1, LHCGR, PRKAR1A, VGLL4, HLF, CAMK1G, ITGB1, CAPN10, ABLIM1, EIF4E2, CD52, CHD7,
AQP1, EPPK1, GJB1, URI1, DPM2, TAF1A, RADX, ART1, GPR137, XPNPEP2, ADRA2A, CD47, ARHGEF3, BHLHE40, SPAG7, AQP8, CEP85, ATP2B3, ADCYAP1, HDAC6, FZD3, EHMT1, SMNDC1, CEBPD, GALNS,
EIF4E, GPC1, CHRNG, SORBS3, ARHGEF17, AK2, ACTG1, HDC, EHD1, PRAF2, HMGA2, MYOZ2, FGF6, GCAT, NPRL3, FZD8, ADH6, ABCA6, DGCR11, IVNS1ABP, GCFC2, CA4, PCLAF, CDC40, CA7,
LOXL3, APOOL, ARID5B, GLP2R, HKDC1, GRM5, CD3G, TCERG1, G3BP1, ABCA5, ARIH1, CISD1, POLR1C, FAM149B1, FOXC2, GINS2, ATP2C1, XBP1, DPYSL3, PRCP, PWP1, FMO2, AGAP2, AGK, RAD50,
CERS4, RAD51C, UGCG, REEP5, BOP1, HSPB1, ARHGAP35, BMP10, OR10H2, CEP76, CDC20, P4HTM, DHRS7, C11orf71, MTTP, ARHGAP33, CACNG5, C1orf35, CGGBP1, AZIN1, ARSD, ANKRA2, CDKN1C, GPR22, DDIT4,
HNRNPAB, ITCH, AASS, HERC6, AP2S1, HEMK1, CYLD, LDLRAD4, RAB3GAP2, ATP2B4, CACNG4, ATXN2L, GGT1, AIF1, CD244, IQGAP1, AMACR, PEX1, ZNF768, CDK12, CST8, PRKAG2, KCND3, APOE, XPNPEP1,
JPT2, EPHA2, CLDN15, EBLN2, LAP3, FOXF1, ERAP1, ATP6V1C1, RAC2, SLC14A2, GPR107, UTP14A, ASIC2, UBQLN2, LMCD1, NABP1, TGFB3, DKK3, ZNF814, CAV2, BAP1, IPO9, BLVRB, ADAP2, CLN8,
CCDC59, FDFT1, CBX3, DCTD, COPZ2, ANGPTL2, ARF3, ECH1, CLDN7

Down-regulated or lower (105):
DICER1, HFE, RETREG2, TP53BP1, FASTKD1, CDK4, HSPA1L, RAP1GDS1, CYB5B, FLJ11292, CBLB, CPA4, CRY2, CD74, PRPH, CLEC1B, FZD9, HSPH1, CENPC, CRISP3, COMMD4, LINC00574, ATP8B2, ATF7IP, CPD,
HEXIM1, CYP1A1, BZW1, YIPF1, FOLR1, RRN3, CASC3, CYP2W1, MCOLN1, ADO, BTF3P11, ASB4, FZR1, EFCAB14, DDB2, GFPT1, CTSD, CACYBP, CETP, PRUNE1, CDC27, BACE2, CHST3, APRT, AP3S2,
LHX1, CD55, CYLD, ACTL7A, FLAD1, CBLL1, IL16, CASQ2, AOAH, BCL6, CTNNA1, NOTCH1, IGHM, CYP2E1, CRISP2, ATXN10, CD2BP2, GADD45A, LDAH, BAX, H2BC8, ABR, ABCC3, MACF1, GP6,
DKC1, ALDOA, BRD3OS, ABCF3, ALCAM, AGGF1, MELK, ASS1, JMJD7, BMAL1, EPS8L1, CRYBB1, RPL39L, AGPAT2, ADRA1A, EID1, DCAF16, PHC1, EML3, COPB2, G3BP2, CDC14A, CPA2, SUGCT, AMOT,
FEZ2, CRK, NAV2, COL4A3, RFC5
